Gene list: CPC016 A549 6H-linolenic acid (18:3 n-3)-10.0
Species: Homo sapiens
Database: Enrichr library LINCS L1000 Chem Pert
Set type: genes differentially expressed after treatment with a drug or compound
Resource: https://clue.io/

Up-regulated or higher (163):
MEAK7, OGT, ING1, PPFIBP2, APOOL, SOS2, PAGR1, ITGB1BP1, DECR2, MYCBP2, CCKBR, DGUOK, TAX1BP1, KIF22, HUS1, TCTN1, ITPR1, POU4F2, KRT31, MVB12B, CCND2, DPM3, PRPF40A, F3, KIAA0509,
H2BC4, NR4A3, ANAPC5, ATP5MG, PRPF18, ANXA2P2, CYP2A7P1, P2RY2, PRR14, PYCR3, NUP210, IDH3A, PNP, PRY, PPIA, TCP10L3, ADRA1A, PID1, IKZF1, AMELY, SHTN1, PPP1R12B, CD164, HSPA13, ACAD8,
AGO2, MOG, CDC42, PAFAH1B1, PSMD10, KNG1, LILRA5, DEFB1, GABPB1, NRIP3, IFNA2, PRC1, INO80B, UCP3, TMPRSS3, IL16, ITGA4, IQCK, DPYSL4, ABCE1, PGRMC1, PPP6R1, INF2, JPT2, RAD50,
KAT7, LAMA2, FAM234B, PTPRC, IFT122, CDC42EP1, KARS1, SNTB2, LRBA, GREM1, GRWD1, NPR2, GNS, L1CAM, CD40, NRP2, ARHGAP35, OPRD1, PYGL, TBC1D1, KHDRBS3, DYSF, KCNJ14, RBCK1, PRKCI,
NQO2, LOC100287483, NPR1, SMYD3, P2RY14, P2RY13, ARHGAP33, NFIB, DPF2, RTN3, MARF1, ITFG2, HSPG2, EN1, IDUA, NRXN2, XK, IFT81, LILRA6, PRDM2, ZNF407, MAT2A, KCNK15, KIAA0319, TAPBPL,
RPA2, CNDP2, KRT84, ANKRD34C, CEP104, AP2S1, KCNJ13, CTRB2, GNAI3, DUT, PAN2, ADAMTS8, OSBPL7, IDH3G, CD68, KERA, CCDC30, TAF1A, POU4F3, GADD45B, FNDC3A, PPP2R5D, SEC63, KIF17, NPRL3,
MPP3, ELF5, DYNC1LI2, KDELR2, HUNK, PGAM1, ZWILCH, PRDM1, RELB, TIMP3, MCTP1, KDM5B, LAMP2

Down-regulated or lower (81):
APOC1, CACFD1, EPHB1, FLT1, ARAP2, ABR, EVA1B, CADM3, CD1B, TOP2A, AGPAT2, SOX11, SDHAF3, TIMELESS, DPYD, CCDC40, CSTF1, EHD1, CCDC92, FST, INPP1, ELK4, AKR1C1, GABRA4, DSP,
MNAT1, ASMT, ZZEF1, DYRK1B, ELOVL5, HGFAC, CSF2RA, ASGR2, HHEX, BABAM2, DHRS9, BAHD1, ZSCAN12, CASP10, ZYX, PLEKHJ1, GDI2, APBA1, PTK2B, GAP43, ZPBP, CASP6, CCDC33, ZSCAN16, RAB11FIP2,
SKIC2, PPIG, COL8A1, FRZB, IDE, CHD3, COBLL1, GP2, FLJ42627, DNAJC4, REX1BD, DAXX, BCAT2, HADHB, LHX2, ASIC2, SGF29, GPAA1, PVRIG, NALF2, ARHGAP35, C1orf35, ICA1, RETREG2, AMIGO2,
SLC25A16, DCP1A, CEP83, ARL3, ABCF3, TNFRSF4
